CRCGN009_HEPG2_24H:D17
Homo sapiens, Harmonizome dataset Carcinogenome Chemical Perturbation Carcinogenicity Signatures

acrolein 2.55 um perturbation at 24 h in HEPG2 (Carcinogenome)

Set type: small molecule perturbation
Association: gene-small molecule perturbation associations by differential expression of gene following small molecule perturbation
Measurement: gene expression by L1000 assay

Increased expression (32):
- E2F2 (E2F transcription factor 2)
- INPP4B (inositol polyphosphate-4-phosphatase type II B)
- MLLT11 (MLLT11 transcription factor 7 cofactor)
- RPP38 (ribonuclease P/MRP subunit p38)
- CBR3 (carbonyl reductase 3)
- BACE2 (beta-secretase 2)
- MAP7 (microtubule associated protein 7)
- ADRB2 (adrenoceptor beta 2)
- MOK (MOK protein kinase)
- TAC4 (tachykinin precursor 4)
- MAMLD1 (mastermind like domain containing 1)
- CLPX (caseinolytic mitochondrial matrix peptidase chaperone subunit X)
- UBQLN2 (ubiquilin 2)
- P4HTM (prolyl 4-hydroxylase, transmembrane)
- CYCS (cytochrome c, somatic)
- HLA-DMA (major histocompatibility complex, class II, DM alpha)
- NR3C1 (nuclear receptor subfamily 3 group C member 1)
- LSR (lipolysis stimulated lipoprotein receptor)
- NUDT9 (nudix hydrolase 9)
- CCL2 (C-C motif chemokine ligand 2)
- NFATC4 (nuclear factor of activated T cells 4)
- HLA-DRA (major histocompatibility complex, class II, DR alpha)
- CCNF (cyclin F)
- NOSIP (nitric oxide synthase interacting protein)
- HAUS3 (HAUS augmin like complex subunit 3)
- SIRT3 (sirtuin 3)
- GATA2 (GATA binding protein 2)
- SQOR (sulfide quinone oxidoreductase)
- MMP1 (matrix metallopeptidase 1)
- PLSCR3 (phospholipid scramblase 3)
- GSTZ1 (glutathione S-transferase zeta 1)
- EVL (Enah/Vasp-like)

Decreased expression (29):
IARS2, ST6GALNAC2, PCNA, TARBP1, SLC7A5, LDHD, KDM3A, OXA1L, MTHFD2, ITGAE, CPSF4, CCNB2, RAI14, PPP2R5E, CCNB1, PCCB, CNDP2, CSK, HMGCS1, MAP4K4, IDH1, EIF5, WASHC4, SLC35F2, SNX11,
PCDH12, HSPA12A, FIS1, FCGBP
